Gene list: BRD-A13964793_-666_MCF7_6.0_h_10.0_um
Species: Homo sapiens
Database: Harmonizome dataset LINCS L1000 CMAP Signatures of Differentially Expressed Genes for Small Molecules
Set type: small molecule perturbation
Association: gene-small molecule associations by differential expression of gene following small molecule perturbation
Measurement: gene expression by L1000 assay

Increased expression (9):
- 1060P11.3
- ADIRF (adipogenesis regulatory factor)
- ENPP2 (ectonucleotide pyrophosphatase/phosphodiesterase 2)
- GJA1 (gap junction protein alpha 1)
- H2AC6 (H2A clustered histone 6)
- HSPA6 (heat shock protein family A (Hsp70) member 6)
- IL1R1 (interleukin 1 receptor type 1)
- MAN1A1 (mannosidase alpha class 1A member 1)
- SRGN (serglycin)

Decreased expression (4):
- AKR1B1 (aldo-keto reductase family 1 member B)
- FOLR1 (folate receptor alpha)
- MAGEA3 (MAGE family member A3)
- MRPS2 (mitochondrial ribosomal protein S2)
